Organism: Homo sapiens
Source: Enrichr library LINCS L1000 Chem Pert
Set type: genes differentially expressed after treatment with a drug or compound
Resource: https://clue.io/

Up-regulated or higher (59):
- AAGAB (alpha and gamma adaptin binding protein)
- AK2 (adenylate kinase 2)
- AKT3 (AKT serine/threonine kinase 3)
- ALDH4A1 (aldehyde dehydrogenase 4 family member A1)
- ALG12 (ALG12 alpha-1,6-mannosyltransferase)
- ANGEL2 (angel homolog 2)
- AP1S1 (adaptor related protein complex 1 subunit sigma 1)
- APOC1 (apolipoprotein C1)
- ARHGAP35 (Rho GTPase activating protein 35)
- ARHGEF3 (Rho guanine nucleotide exchange factor 3)
- ARID5B (AT-rich interaction domain 5B)
- ASMT (acetylserotonin O-methyltransferase)
- ATG5 (autophagy related 5)
- BHLHE40 (basic helix-loop-helix family member e40)
- CACNG4 (calcium voltage-gated channel auxiliary subunit gamma 4)
- CASP10 (caspase 10)
- CCDC144A (coiled-coil domain containing 144A)
- CD40 (CD40 molecule)
- CPSF4 (cleavage and polyadenylation specific factor 4)
- DHX9 (DExH-box helicase 9)
- DSP (desmoplakin)
- EHD1 (EH domain containing 1)
- FASTKD2 (FASTK mitochondrial RNA regulator 2)
- GFAP (glial fibrillary acidic protein)
- GLP2R (glucagon like peptide 2 receptor)
- GNL3L (G protein nucleolar 3 like)
- GPR22 (G protein-coupled receptor 22)
- H2BC21 (H2B clustered histone 21)
- HEMK1 (HemK methyltransferase 1, mitochondrial release factors N(5)-glutamine)
- HLF (HLF transcription factor, PAR bZIP family member)
- ITGB3 (integrin subunit beta 3)
- KCNJ12 (potassium inwardly rectifying channel subfamily J member 12)
- KPNB1 (karyopherin subunit beta 1)
- LRFN4 (leucine rich repeat and fibronectin type III domain containing 4)
- MRM1 (mitochondrial rRNA methyltransferase 1)
- NOS3 (nitric oxide synthase 3)
- NOTCH1 (notch receptor 1)
- NPBWR2 (neuropeptides B and W receptor 2)
- NPR2 (natriuretic peptide receptor 2)
- NPRL3 (NPR3 like, GATOR1 complex subunit)
- NR2F6 (nuclear receptor subfamily 2 group F member 6)
- NR3C1 (nuclear receptor subfamily 3 group C member 1)
- OR7C1 (olfactory receptor family 7 subfamily C member 1)
- PGAM1 (phosphoglycerate mutase 1)
- PGGHG (protein-glucosylgalactosylhydroxylysine glucosidase)
- PLS1 (plastin 1)
- PMP22 (peripheral myelin protein 22)
- PMPCA (peptidase, mitochondrial processing subunit alpha)
- PNLIPRP2 (pancreatic lipase related protein 2 (gene/pseudogene))
- PPFIBP1 (PPFIB scaffold protein 1)
- PPP1R14B (protein phosphatase 1 regulatory inhibitor subunit 14B)
- RARB (retinoic acid receptor beta)
- REEP5 (receptor accessory protein 5)
- SLC25A46 (solute carrier family 25 member 46)
- ST3GAL6 (ST3 beta-galactoside alpha-2,3-sialyltransferase 6)
- TATDN2 (TatD DNase domain containing 2)
- TRIM13 (tripartite motif containing 13)
- UTP25 (UTP25 small subunit processome component)
- ZNF365 (zinc finger protein 365)

Down-regulated or lower (28):
ADGRA2 NFIB ADCK2 EFHD1 GRAMD4 AKTIP CD320 CALU UBE2A RASA1 CD86 KIF14 LAMA3 CHD8 CCL18 C8orf44 BTD CCNF ASPH IGFBP3 KLK13 C14orf93 CHI3L1 FBXO9 CILP
DLX4 ELAVL4 ENOPH1

Gene list: CPC005 A549 24H-simvastatin-10.0
